Rest (DataSet_11_111)
Mus musculus, KnockTF

Method: differential expression after knockdown or knockout of a transcription factor or cofactor; direction is not given

Most changed genes, in the source's order (200):
Myh7, Islr, Stmn2, Syt4, Hpca, Celsr3, Vgf, Amer3, Resp18, Jph4, Actl6b, Chga, Nefl, Actc1, Snap25, Mobp, St8sia3, Syndig1l, Zdhhc22, Mal, Slc7a14, Golga7b, S100a6, Hrc, Sez6l2,
Stmn4, Slc30a10, Col2a1, Nrsn1, Iqsec3, Tmem130, Trank1, Dlx5, Dusp4, Scg2, Dynlrb2, L1cam, Efhd1, Syn1, Slc25a34, Arc, Chgb, Agt, Krtap7-1, Gng3, Fndc9, St6galnac5, Gm11627, Cacng2, Celsr1,
Ddn, Gabrb3, Scn3b, Camk2n2, Trim67, 6030407O03Rik, 9630001P10Rik, Calb2, Cdk6, Six3os1, Gap43, Svop, Synpr, Rph3a, Pdlim2, Unc13a, Tnfrsf12a, Tmem179, Fgf13, Gpr158, Bche, Acaa1b, Aspa, Ripply2, Zic1,
Hopx, Fam78b, Srrm3, Pla2g7, Cplx1, Aif1, Mag, Pla2g4a, Lix1, Dctd, Pak6, Olfm3, Pls1, Card6, AI593442, Prelp, Syt17, Rbm20, Nebl, Cacna1b, Susd2, Dapk2, Ptgs2, Igf2, Chrnb2,
Naaladl1, Celf4, Pgbd5, Kcnj13, Fbp1, Spink10, Clstn2, Dlx1, Syde1, Sema4f, Hif3a, Cdr2, Abca1, Wscd2, Rimbp2, Gna14, Fam72a, T, Napepld, Spry1, Pabpc5, Neurod6, Cplx2, Sdr42e1, Tle6,
Alpl, Igsf11, Camkv, Sostdc1, Prss35, Dlx2, Psd, S1pr5, Ptprn, Dync1i1, Sertm1, Aldh6a1, Asphd1, Bhlhe22, Celf3, Rab3c, Lrp11, Dkk3, Trp53i11, Crmp1, Cpa2, Neurog2, Syt14, Aqp4, Cadps,
Zfp804a, Kif26b, Ckmt1, Epha5, Scg3, Fundc2b, Rgs8, Stmn3, Kcnn2, Ptprn2, Als2cl, Smox, Gdap1, Gdpd2, Rgs4, Rsph1, Rims3, Igfbp3, Rtn2, Elmod1, Mthfd2, Spock1, Adcy8, Celf6, Ppp1r3c,
Klhl10, Dmrta1, Zbtb41, Dcpp1, Crispld2, Spry4, Gja5, Lsm2, Pbld2, Fxyd1, Cdo1, Mir1949, Pcdh17, Tgfb3, Myrip, Sla, Myt1l, Trip6, Zmat1, Gria1, Bcl6b, Fosb, Kcne5, Cchcr1, Eppk1
